Sivelestat (sodium tetrahydrate)_A549
Homo sapiens, Harmonizome dataset Tahoe Therapeutics Tahoe 100M Perturbation Atlas

Sivelestat (sodium tetrahydrate) perturbation in A549 cell line (Tahoe Therapeutics)

Set type: drug perturbation
Association: gene-drug perturbation associations by differential expression of gene following drug perturbation
Measurement: gene expression by RNA-seq

Increased expression (100):
SPTBN1 MDM2 FNDC3B FTH1 PTPRJ SERPINE1 SPAG9 USP3 SMAD3 ERO1A PABPC1 UBR5 SOD2 ITGB1 PCBP2 HELZ GRB10 LDHA ADAM17 AKT3 TNIP1 PKM BIRC6 ABTB2 MYO1B
CYP24A1 NUP58 ARHGAP26 P4HB NAMPT FMNL2 PLOD2 ARL5B GOLGA4 RICTOR RTN4 COPA RB1CC1 WAC HSP90B1 AXL CCNL1 EEF2 RBPJ NRIP1 NBAS GNPDA1 ANKRD11 RAB1A DGKD
PNPT1 RBM39 FAM13A STAT1 TFG FAM107B MSN KCTD9 TXNRD1 UBC UBA6 WDR43 CEMIP KMT2E DENND4C ZNF292 ARIH1 ECPAS SUCO CMIP USP9X PSME4 TNFRSF10B TBK1 MYH9
QKI HUWE1 BTAF1 MCL1 HSP90AB1 ADAM9 GPCPD1 SLC2A3 KLF7 RNF145 AGFG1 C1D PTK2 NFAT5 PDIA6 ATP13A3 DHX15 ELL2 SP3 PHLDA1 PLEKHA1 SRP54 USP34 KDM2A TNS1

Decreased expression (100):
TMSB10, MT2A, RPS19, VIM, RPLP1, ACTG1, FTL, TPT1, RPL23, RPL26, TM4SF1, RPS16, MT1X, RPS6, EIF1, PITPNC1, RPL12, RPS3, RPS24, PDE4D, KRT81, RPLP2, RPL19, RPL37A, RPL35A,
RPS27A, RPS8, PTMA, RPS17, RPS29, RPL7A, SLC35F3, RPL13A, NAP1L1, RPS12, RPL31, VCL, EFNA5, HMGA2, BASP1, RPL36A, RPL18, RPS13, RPL34, S100A6, RPL32, RPL28, ALCAM, RPL9, HSP90AA1,
ERN1, ZSWIM6, RPL38, RPL36, KYNU, THSD4, RPL35, SIPA1L3, STC1, S100A10, RPL11, RACK1, RPL8, RPS23, RPS11, MAML3, RPL7, ST6GAL2, EGFR, RPS25, RPL37, INTS6, PAPPA, KLF6, RPL5,
MARCKS, CAVIN1, RPL30, AADAC, RPS21, RPS27, NACA, RPLP0, ITGA2, RPL27, RPS14, AHNAK, BTG1, ARL6IP1, PRKCA, SLC25A37, RPS4X, UQCRB, CALM2, COXFA4L3, EIF5B, IGFBP4, NME2, LMNA, AHNAK2
